Organism: Mus musculus (genes given as human orthologs)
Source: Harmonizome dataset RummaGEO Gene Perturbation Signatures
Set type: gene perturbation
Association: gene-gene perturbation associations by differential expression of genes across RNA-seq samples from NCBI GEO
Measurement: gene expression by RNA-seq

Increased expression (66):
- PRMT8 (protein arginine methyltransferase 8)
- EVI5L (ecotropic viral integration site 5 like)
- MOV10 (Mov10 RNA helicase)
- HCRT (hypocretin neuropeptide precursor)
- ALDH2 (aldehyde dehydrogenase 2 family member)
- TBCC (tubulin folding cofactor C)
- WASHC1 (WASH complex subunit 1)
- S100A1 (S100 calcium binding protein A1)
- RPL41 (ribosomal protein L41)
- DHX16 (DEAH-box helicase 16)
- FRMPD1 (FERM and PDZ domain containing 1)
- CDKN1A (cyclin dependent kinase inhibitor 1A)
- TAF6 (TATA-box binding protein associated factor 6)
- UBE2O (ubiquitin conjugating enzyme E2 O)
- ARHGDIG (Rho GDP dissociation inhibitor gamma)
- FLYWCH1 (FLYWCH-type zinc finger 1)
- JDP2 (Jun dimerization protein 2)
- HID1 (HID1 domain containing)
- HDAC11 (histone deacetylase 11)
- ADCY9 (adenylate cyclase 9)
- SMOX (spermine oxidase)
- GRK6 (G protein-coupled receptor kinase 6)
- C22orf15 (chromosome 22 open reading frame 15)
- HILPDA (hypoxia inducible lipid droplet associated)
- UBE2S (ubiquitin conjugating enzyme E2 S)
- ARL8A (ARF like GTPase 8A)
- MGAT1 (alpha-1,3-mannosyl-glycoprotein 2-beta-N-acetylglucosaminyltransferase)
- ERICH3 (glutamate rich 3)
- FAM50B (family with sequence similarity 50 member B)
- MRPL14 (mitochondrial ribosomal protein L14)
- LDHB (lactate dehydrogenase B)
- RNF215 (ring finger protein 215)
- BAHD1 (bromo adjacent homology domain containing 1)
- TESC (tescalcin)
- ACAA1 (acetyl-CoA acyltransferase 1)
- PDE6A (phosphodiesterase 6A)
- IGFBP7 (insulin like growth factor binding protein 7)
- PXN (paxillin)
- C10orf120 (chromosome 10 open reading frame 120)
- BAIAP3 (BAI1 associated protein 3)
- MUC7 (mucin 7, secreted)
- GAPDH (glyceraldehyde-3-phosphate dehydrogenase)
- TUSC2 (tumor suppressor 2, mitochondrial calcium regulator)
- UCK1 (uridine-cytidine kinase 1)
- GTF3C1 (general transcription factor IIIC subunit 1)
- BCKDHA (branched chain keto acid dehydrogenase E1 subunit alpha)
- ACKR4 (atypical chemokine receptor 4)
- PRSS22 (serine protease 22)
- GPX4 (glutathione peroxidase 4)
- USF1 (upstream transcription factor 1)
- NCOR2 (nuclear receptor corepressor 2)
- ZBTB8B (zinc finger and BTB domain containing 8B)
- SPMIP2 (sperm microtubule inner protein 2)
- NAPA (NSF attachment protein alpha)
- TLE3 (TLE family member 3, transcriptional corepressor)
- TNFRSF10B (TNF receptor superfamily member 10b)
- KLF16 (KLF transcription factor 16)
- ALDOA (aldolase, fructose-bisphosphate A)
- TMSB10 (thymosin beta 10)
- SIGIRR (single Ig and TIR domain containing)
- CTSA (cathepsin A)
- PTPN6 (protein tyrosine phosphatase non-receptor type 6)
- GIT1 (GIT ArfGAP 1)
- DOK1 (docking protein 1)
- RAB11FIP3 (RAB11 family interacting protein 3)
- INSL5 (insulin like 5)

Decreased expression (427):
DCUN1D1, VPS26A, IL33, UBA6, KTN1, BRD10, CLOCK, TMEM263, HECA, RAB6A, BCAP29, RNF138, SMC6, ATP13A3, AP3M1, SPOPL, ACAP2, ORC3, TMOD3, PHF20L1, DZIP3, ATRX, CD2AP, EBAG9, RARS2,
WWP1, FBXO3, RAB2A, RAB8B, GNAI3, FBXO8, URI1, AKIRIN2, SEPTIN2, SP3, RETREG1, SEMA3C, TRIM33, PDLIM5, EYA4, CGGBP1, HOOK3, DNM1L, SOS2, NAE1, NSUN7, ACBD5, SEPTIN7, ACVR2A, TSLIG3B,
STXBP3, SEC63, EVI5, TWSG1, PTPN4, QKI, WASL, GBX2, SLC6A17, RANBP2, DCUN1D5, C21orf91, CANX, OSGEPL1, TNMD, CSNK1A1, PPP3R1, LRRCC1, ABI1, TMED7, RNPC3, DHX36, HLTF, SCYL2, SLF1,
MORC3, PUM2, PMEPA1, API5, TMEM47, SLC30A1, RO60, PAFAH1B1, TMEM154, VMA21, TRAM1, MARCKS, PCMTD1, UBE2V2, ACTR6, SLAIN2, PPP4R3A, PIP4P2, RBMS1, TTC3, RNFT1, PTEN, AGFG1, MPDZ, NAA15,
SCAMP1, SLC35A1, CCNE2, DTX3L, LIN7C, STAM, RAP2C, RPE, VBP1, TM9SF3, UBE2W, HIPK3, SLC25A36, PBRM1, BPNT2, CPEB2, ZFAND6, SELENOT, EID1, TTC33, QPCT, SAMD9L, OLA1, YME1L1, USP16,
MPHOSPH8, STAG2, MTPAP, ZNF654, SLC35A3, SMIM15, ZRANB2, CAPRIN1, SLC71A2, KRT78, MBNL1, MTPN, NPAT, SYNCRIP, SERPINB5, APPL1, ADAM9, SH3BGRL, PHF6, TBC1D8B, GTF2A1, TPP2, LGALSL, AMOT, IL1RAP,
MTDH, SERPINB10, KLHL7, SPRED1, VEZF1, TMEM209, DMXL1, ZNF800, MED13, SEC62, H3-3B, ARID4B, PANK3, TLR4, ZFP91, TMEM230, CFL2, CHM, GPBP1, RASA1, KPNA4, PJA2, DSEL, RNF217, SET,
C5orf24, MTMR1, PKN2, MATR3, SLC30A3, GSPT1, SCOC, FAR1, CDC27, ATP1B1, THOC2, RBM26, SDC1, UTP18, TCEA1, CEPT1, ETFRF1, CHTOP, RSBN1, ROCK1, ODR4, PNPLA8, ZNF326, THOC1, KLHL28,
RAB14, TMX3, NCKAP1, JADE1, TMEM106B, ANXA1, CHPT1, TM2D1, MORF4L1, CRK, USP33, RPL10, ANKRD13C, ZNF397, LRIF1, ASDURF, BNIP2, KIF2A, PAFAH1B2, UBXN2A, SLC25A17, CCDC152, KBTBD7, NCEH1, VCPIP1,
HNRNPU, ALG10, SLC25A21, UBE3A, VAPA, ANKRD49, MAP4K5, VPS4B, TMEM168, SFXN3, RNF11, DRAM2, PTGES3, KPNA3, MID2, TXNDC9, INTS6, ZFP62, RNF103, CARNMT1, ABCB7, BZW1, LRRC58, CMPK1, IREB2,
FAM8A1, NAB1, PAIP1, ZNF518A, RAB18, JMY, BET1, SGPP1, TMEM68, PTER, ATXN3, PYGO1, USP46, RDX, DYNLT3, G3BP2, NIPA2, CUL3, CAB39, FAM241A, TRIQK, FAM91A1, C6orf120, FBXO11, EEA1,
MBNL2, SEH1L, TAOK1, UBA3, SENP6, SHOC2, SLC9A6, NOL11, MIMS1, ARL5A, SETX, IL13RA1, MOB1A, ZNF638, CRABP2, ZFP36L1, RAB10, CDC73, NAA50, GGNBP2, STAM2, ORC4, KIFAP3, PPP6C, STEEP1,
ABCE1, UGP2, GADD45G, DEGS1, PPP1CB, OTUD1, RBM27, STK26, COPS2, BCL2, AFTPH, RBM7, C1GALT1, SSR1, FAM199X, RORA, TMPO, TRPC5OS, ARSK, HNRNPA3, ARHGAP5, ATP11C, ANGPT1, RNF139, YIPF4,
TGFBR1, PAQR5, XIAP, ATP2C1, SERP1, TXNL1, DPY19L4, ZNF451, ZDHHC20, EMC7, TTC19, PTBP3, CREB1, PKIB, ZIC3, SMIM10L1, U2SURP, PSME4, ADAM17, PCNP, SUZ12, TMEM33, ARFIP1, USP34, MCTS1,
MKLN1, ARIH1, HNRNPA1, ZNF260, DHX15, PURB, FKBP3, CNOT7, UBE2G1, SACK1A, SMARCAD1, VPS37A, PPP4R2, IDS, VPS54, EREG, STRN3, PRRG1, C2orf69, GMFB, TMX1, LHX8, WDR26, UBE2D3, PPP4R3B,
LMBRD2, IPO7, CBX3, TCEAL8, SSR3, WAPL, NAA30, BROX, ATP6AP2, RAP1B, CD164, MANEA, MIOS, MAP3K2, CASP8AP2, HPSE, UBE2Q2, YTHDF3, SGO2, EDEM3, TFB2M, MAPK8, SRP72, GMPS, NUDT21,
ZBTB33, RNASE4, RIF1, RB1CC1, USP25, VPS35, TM9SF2, MOB4, PNPT1, NR1D2, ZBTB41, SMARCA5, RAB30, RBM39, RAB1A, BRIX1, SERINC1, CSE1L, CAV2, CNOT6L, CDC50A, DR1, OTUD6B, YES1, DEK,
ARMCX3, GULP1

Gene set: GSE210885_2_v_7_klf4_mouse
ctec lox f klf4 wt b5t wt/wt lox/lox sex female condition non pregnant age 12 weeks thymus (epcam+ cd45 uea1 ) cortical thymic epithelial cell vs ctec ko f klf4 b5t icre/wt / sex female condition non pregnant age 12 weeks thymus (epcam+ cd45 uea1 ) cortical thymic epithelial cell (RummaGEO, )
Study: GSE210885
Link: https://rummageo.com/term-search?q=GSE210885
